Gene list: BRD-K08640787_3-phenyl-6-{4-[3-(trifluoromethyl)phenyl]piperazin-1-yl}pyrimidine-2,4(1H,3H)-dione_HEPG2_6.0_h_10.0_um
Species: Homo sapiens
Database: Harmonizome dataset LINCS L1000 CMAP Signatures of Differentially Expressed Genes for Small Molecules
Set type: small molecule perturbation
Association: gene-small molecule associations by differential expression of gene following small molecule perturbation
Measurement: gene expression by L1000 assay

Increased expression (25):
TNFAIP8, 1060P11.3, MPPED2, TCN1, GLUL, PIP, EPCAM, FOLR1, SAT1, SLC1A1, ACSL1, SERPINA1, GCH1, TFF1, HLA-DQA1, PRKAR2B, LTF, SLA, SLC27A2, SFN, CD59, BCL2A1, SERPINA3, TNFRSF11B, CYP1B1

Decreased expression (38):
DPYSL3, GPX1, FRZB, TARBP1, CEP170, TBC1D31, FOS, CAV1, SDC1, DUSP3, ANKRD10, PMM2, CBX5, DPYSL2, APPBP2, LHFPL6, DKK3, BLNK, GATM, HBB, AMOTL2, SPON2, LXN, LGALS1, SPARC,
CAPN3, LIMCH1, VCAN, GAS1, IFI16, CCN2, PBX3, ACSL5, MTDH, BRCA1, LACTB2, DUSP1, NVL
